# Markers Present In Igtp GABAergic Neurons PMID26727548

Organism: Mus musculus
Source: Enrichr library HDSigDB Mouse 2021
Set type: gene signatures collected for Huntington's disease research
Resource: https://www.hdinhd.org/

Genes (10):
Cdca7 Cryab Efcab6 Kit Lamp5 Lhx6 Myo5b Nfib Pdlim3 Tnnt1

Study: PMID:26727548
